Set: MCF7 PANOBINOSTAT 10UM 24H
Species: Homo sapiens
Database: Enrichr library Sciplex Drug Perturbation Signatures 2025
Set type: genes differentially expressed after treatment with a drug or compound
Resource: https://jaspar.elixir.no/

Up-regulated or higher (499):
WDR70 UBAP2 NCOA3 GNAI2 ERBB4 ALS2 FSTL5 ERN1 FAM234A PPP2R3A MPP2 HSPA5 GMCL1 TASP1 CCNYL1 TUBB4B KLHL13 KIF5C SEZ6L2 PANK3 GNG7 TEX14 CNNM2 TMPRSS9 DBI
SEPTIN10 LYST DFFA COG5 TM7SF2 NBEA TRIM2 DNAJC1 STAT1 FARP2 SKIC3 LMTK2 FMN1 NSMCE2 SERTAD2 CLEC4C PCNX4 NME7 PABPC1 SPTAN1 SEC22A SEL1L FHIT DNAH12 GCAT
CYP4F2 CDKL5 CEACAM20 GCDH RTN3 UACA OTULINL TMTC3 GOLGB1 APLP2 ACOT7 DNAH3 NRXN3 SLC35F4 XPR1 CHORDC1 GNS GRN IDH1 EGLN3 TKT RNGTT STK4 USP49 SOAT1
LGMN BSG SMYD3 EML4 PHF20L1 PTPRN2 ATP6V1H GCLC FYN ATP1B3 WSCD1 NPC2 CYTH3 HMGCR RIPK1 VPS53 GFPT2 PTEN SENP2 FBXL7 ATP6V0D1 SGPL1 ARHGAP9 POLR2L OGA
CPM ENTREP2 PAG1 FBH1 FAM120B PRKCSH TIMP3 ARHGAP26 RAB11FIP1 MAP3K3 PRIM2 ULK4 GRB2 PKM TFEC TOX4 AHNAK2 ATP6V1C1 DUS2 SRGAP2 PTPN1 KIAA0319L GLCE ACSL4 CALR
PNPLA8 ELL2 TP63 ATP6AP2 UNC45A PLPP1 ZBTB43 DDIT3 ARL6IP1 RAD51C KDM5B RPL3L TMBIM6 SKAP2 KIAA1958 GPATCH2L PCP4L1 SLC7A5 HEATR5A UBN1 IFT88 CLPTM1 UBL4A BAIAP2 TUBD1
HIBADH RERE MAPK8 RPS6KA2 FTCD ACTG1 PCSK7 OTUD7A RAPGEF2 SLC31A1 PRPF4 ARIH1 HYCC2 WDR26 LPCAT3 FDFT1 BBS9 PRKCA PITRM1 THEM4 SYNGR1 H3C12 RABGAP1L MICALL2 JPT1
PARP16 GABRB3 ATP6V1D PPARD AFTPH ENPP2 FER TXNDC16 RNASE7 RARS1 ITPR2 TMEM41B CALU SLC23A1 RNF19A MAGT1 CMSS1 ZBTB20 PKNOX2 SORT1 NPC1 VDAC2 HIP1 PILRA RPLP1
USP15 CCDC186 SUN1 RYBP CALN1 YPEL1 KDM1B NPTN MARCHF3 SIRT2 EPB41L5 H2AC6 TRHDE FAM117A ADAMTS17 ABHD3 TXNRD1 RANBP10 ARL13B GTF2B SLC25A21 IDH3A SQSTM1 DMAP1 SND1
TNFRSF10B LPIN1 OS9 STAT3 PPP1R13B SELENOP CLTCL1 EPPK1 ZSWIM6 INIP PCYOX1 COX6A1 LAMP2 DENND3 TAOK3 SORBS1 SLC45A4 KIDINS220 AGTPBP1 SH3GL3 POLG2 NARS2 CGREF1 CYB5B PTTG1IP
FRYL FGF12 FBXL2 EGFL7 R3HCC1 DPF3 RSU1 PMEL DNAI1 ZCCHC14 UBA52 RBBP5 MUSK ACADSB H2BC8 PPM1E SMG1 H3-3B DPM1 RNF216 MFSD8 MINDY3 BCAS2 WDR47 MICU1
SREBF1 PGM2L1 USP8 C1S ZKSCAN5 TMEM67 HMGCS1 DAD1 GPR137C TOR1AIP2 DOCK4 CRISPLD2 CALM1 ABTB3 HSP90B1 KNTC1 NMT2 YPEL2 PITPNA GLS2 PLD3 CLU TYW1B PARP4 TOX2
ZFP90 ELMO1 CEP112 OSBPL8 EXTL3 CFAP299 HSP90AA1 ERGIC2 FBXO33 DHRS2 CLEC16A PPM1D ZHX3 GMDS ACSS2 TFDP2 MAX TUFT1 ABTB2 MICAL3 PPHLN1 HERC1 ETV7 CCSER2 TNIP2
ASL GOLM2 NFATC3 EIF4EBP2 SSR1 CPEB4 TUBA1A SPAG9 ACLY LDLR ACSBG1 WDR44 MAP3K13 ACAP2 ERP44 SYAP1 FLNA PPFIA1 DACH2 INSIG1 COL26A1 PCDH9 COPE SENP5 ATG10
CERS6 ATG4B MYO9A TFRC PIK3R4 ACSL3 ZKSCAN1 ATP1B2 UBE4A VCL SLC16A10 EDA PLIN5 EEFSEC PPP1R12B ATP6V1A DYNLL2 HLTF SLC9A1 FMNL2 PEAK1 MACROD2 ERG28 GDPD1 MAN1A1
TESK2 CYP46A1 COTL1 TECPR1 RPS5 NR6A1 NEK1 HABP4 LIMA1 H2BC5 LMBR1 INPP5A L2HGDH EXT1 PIP5K1A PTGES2 SQLE EXOC6B CACUL1 P4HB BOLA1 ALDOC GATAD2B LDAF1 RAD51B
MTHFR PDZD2 IDI1 TMEM135 MORF4L1 AGMO GM2A TEX2 BTAF1 TAF3 NFU1 LRPPRC CD81 UBR3 WARS1 ZNF280C NBEAL1 CADM2 MAP2K1 TDRKH HDAC3 H4C8 LRRC28 MCCC1 DHCR7
RNF41 SLIT2 SCPEP1 TPST1 ZER1 FIRRM EIF2S1 ABCB9 RNFT1 PPP4R4 NXN ACAD10 ARL8B ADAMTS6 SFTPA2 DHX57 FAM53C UBE2H RALY TRIM37 EVI5 PRDX1 SCGB1D1 FRMD5 LOC112694756
AKAP13 IRGM BCKDHB SSBP2 BAIAP3 RPL32 SEMA4D USP9X SBNO1 PCBP3 RNF114 PPP1R3A CPED1 GPR155 ROBO1 ATP6V0A1 RNFT2 CBFA2T2 FAM91A1 DENND2C SCD SPATA17 NUBPL RILPL2 ARMH1
CRY1 ATP2B4 PCLO GCNT2 RPS21 PDE4C GBP2 TXNIP RALGAPA2 ARRDC4 CCDC88A HADHB XRRA1 HSD17B11 FTL TENM1 CLCN3 TOM1L2 PHF14 TCN2 RPL28 USP20 KLHL29 MARCHF6

Down-regulated or lower (499):
TRPS1, TPD52L1, SRRM2, SMIM44, EIF4G1, BMP7, SON, DOCK1, CUEDC1, TUBA1B, TENM3, SIDT1, SPRED2, RERG, HNRNPF, PTPRG, FNBP4, KAZN, NAALADL2, ARFGEF3, REV3L, BRCA2, LGALS3, EIF4G3, PAN3,
PTPRF, PTMA, LRP10, PRC1, EPS15L1, SKA2, PAWR, PTGES3, GSE1, NUCKS1, CASK, VAV3, NRCAM, GNB1, RGS6, SHISA9, FBP1, GNAS, LLGL2, MAST4, NCOR1, XBP1, SMAD3, ASAP2, PTPRA,
HMCN1, CBX5, CARMIL1, RAB31, PIK3CB, SPTBN1, JMJD1C, PBX3, DDX6, EHMT1, NCKAP5, BRIP1, CELSR1, STC2, CTBP2, DENND1A, AGO2, RBPMS, BIRC6, SCUBE2, NPEPPS, ESR1, RPS2, MYO5C, TMEM164,
ZNF148, CYB561, SLC6A14, NRG3, PUM1, PKP4, TMEM64, EVL, SOS2, BAZ1A, ATRX, ALCAM, PREX1, NPAS3, DOCK5, PIEZO1, BTBD7, CSNK1A1, RPS6KB1, ARID1A, RHPN2, ST6GALNAC2, GNAQ, CHD4, ANXA2,
SLC25A25, RNASE12, RPL30, GTF2IRD1, ZHX2, EMP2, SENP6, RPS29, HNRNPUL1, NAV1, KRT19, DSPP, BCAS3, TBC1D9, NHSL1, ADAMTS19, FUT8, ELAPOR1, TRPM7, NRIP1, TPM4, SMIM14, CPA6, ZNF609, DST,
GNA14, ENO1, SLC38A1, CLIP1, YWHAE, SULF2, PXDN, HUWE1, MAP7, FGF13, TPT1, TANC2, PBX1, SIPA1L1, ADCY1, ERBIN, LPP, FOXP1, LARP4B, BCAS4, GPD2, COP1, TMPRSS4, SLC39A6, KYNU,
AGR2, MTCL2, CENPB, TLK2, LURAP1L, RXRA, DCDC2, PLEKHA7, ACTN4, MED13L, PRLR, HDLBP, SCAF11, KDM2A, EIF2AK2, SEMA3C, CCDC170, CDK13, RMND1, SLC7A2, SET, AVL9, MYOF, PTK2, WAC,
MSI2, NMD3, BPTF, FOXA1, SPATS2, RPRD2, ITPRID2, PACS1, PDS5A, SLC25A24, COX6C, MALRD1, RPS8, ATXN2, ANKRD17, LRBA, CSE1L, DSCAM, DIP2C, TRIM33, ATP8B1, STARD10, MAML3, SPOPL, SYNE2,
HECTD1, UNK, AGAP1, APBB2, CREBBP, GREB1, SGCG, ELOF1, XIAP, EIF3A, PDE8A, CTCF, STRN3, RBM15, SPIDR, GFRA1, TLK1, PDXK, MYH9, SOS1, INPP4B, VPS13B, B4GALT1, ADNP, DNMBP,
SEPTIN9, SETD2, ATXN7, ASPM, NHERF1, ENOSF1, EXOC4, RDX, RFX7, PARD6B, ELP2, PCSK6, HNRNPA2B1, ERBB3, CDV3, TCF25, DIAPH2, EEIG1, USP32, IRS1, SFXN2, CELSR2, NCOA2, UTRN, APP,
MBNL1, FXYD3, KMT5B, RNF115, NSD2, NCKAP1, THOC7, RUNX1, LRIF1, ZFHX3, KPNB1, ATXN7L1, NSD1, NOS1AP, ARID2, NT5C2, PRR11, PMEPA1, SRGAP1, MAP3K1, ROCK1, THBS1, PHACTR2, ITGB4, ANKRD11,
LYPD6B, DIDO1, KCNK6, MREG, RALGPS2, TMCC1, HIPK2, TMOD3, HS3ST3A1, GRHL2, PARD3B, ATXN1, DIP2B, KANSL1, HDGFL3, GPC6, CTNNA1, ATP9A, APPBP2, SHANK2, PFN1, VAV2, SPTSSB, PPDPF, TP53,
PRKCE, MTA3, SRSF4, MAVS, CLDN3, SH3BP5, NIPBL, ASH1L, PERP, JUP, RPL12, CCSER1, STAG2, TBL1X, PLCB1, SACK1B, EEF1A2, MED13, ZMYND11, STARD13, FZR1, ADGRG6, PARD3, ZMYND8, COL4A5,
UBTF, RAB22A, SDK1, NF1, PKN2, EIF4B, KCMF1, CCND1, LARP1, BAZ2B, AK1, SLC24A3, ADIPOR2, NR2F2, IGFBP5, DICER1, XRCC5, TUG1, OSBPL10, LONRF2, RABL6, NRP1, WWOX, FBXL17, TFF1,
ARFGEF1, USP3, MKI67, ACTN1, ZMYM2, KRT8, DGKH, USP34, LSM14A, KMT2C, AREG, GATA3, COBLL1, DAAM1, FAM120A, LARGE1, KIF13A, ADCY9, PCDH7, CHD6, FLNB, HIF1A, CALCR, NFIB, MTDH,
CSDE1, PUM2, SYT1, ARSG, AKAP9, GPRC5A, TUBB, PLXDC2, HDGF, JARID2, R3HDM2, DLG5, CTSD, PTPRK, AHNAK, KAT6B, SVIL, NECTIN2, DSTN, GAPDH, ZNF652, UBE2R2, THSD4, PGR, SLTM,
PCED1B, IGF1R, RHOBTB3, ZNRF1, ARHGAP35, MACF1, BMPR1A, RREB1, PRRC2B, TET3, MB21D2, ESRP1, LY6E, TBL1XR1, PITPNC1, ECPAS, FANCI, DLG1, BRWD1, BAZ1B, THRB, CUX1, ARTN, SYTL2, SPPL2A,
RBM39, XPO1, ARID1B, DDX17, TRERF1, SMARCC1, NEBL, KRT18, CYRIB, MAP4K3, RPL15, UBR5, YWHAZ, S100A10, CXXC5, RSF1, TNRC18, NECAB1, WDFY3, PRRC2C, GABPB2, DTNA, PDS5B, MACROD1, TJP1,
LPCAT1, RBM47, UGDH, HS6ST3, TRIP12, CAPZB, MLPH, IQANK1, GTF2I, TPD52, TRIO, IGFBP4, PPP4R3A, MYO6, TMEM150C, MBTPS1, HECW2, ANP32B, RNASE3, SLCO3A1, CACNG4, SLC1A5, ABHD2, MAP3K20, ZFR,
AOPEP, TRIM56, AMZ1, MAP4, LRP1B, BCL2, PATJ, CTNND2, LDLRAD4, ATAD2B, HSPB1, TET2, MDM2, GNGT1, TCF12, GSPT1, BMPR2, ATAD2, PIK3R1, TBC1D5, CA12, PHIP, MROH1, ANK3
